# LJP006 MCF10A 24H-HG-5-88-01-10

Organism: Homo sapiens
Source: Enrichr library LINCS L1000 Chem Pert
Set type: genes differentially expressed after treatment with a drug or compound
Resource: https://clue.io/

Up-regulated or higher (113):
- TXNIP (thioredoxin interacting protein)
- G0S2 (G0/G1 switch 2)
- FHL1 (four and a half LIM domains 1)
- MTSS1 (MTSS I-BAR domain containing 1)
- AHNAK2 (AHNAK nucleoprotein 2)
- SLC2A1 (solute carrier family 2 member 1)
- PDLIM1 (PDZ and LIM domain 1)
- ST6GALNAC2 (ST6 N-acetylgalactosaminide alpha-2,6-sialyltransferase 2)
- MFAP5 (microfibril associated protein 5)
- WIF1 (Wnt inhibitory factor 1)
- KLF2 (KLF transcription factor 2)
- ISG15 (ISG15 ubiquitin like modifier)
- LCN2 (lipocalin 2)
- OAS1 (2'-5'-oligoadenylate synthetase 1)
- NUPR1 (nuclear protein 1, transcriptional regulator)
- SP110 (SP110 nuclear body protein)
- ATP2A3 (ATPase sarcoplasmic/endoplasmic reticulum Ca2+ transporting 3)
- IL1B (interleukin 1 beta)
- LOC100505650
- VAMP8 (vesicle associated membrane protein 8)
- IFI27 (interferon alpha inducible protein 27)
- IRF7 (interferon regulatory factor 7)
- CDH3 (cadherin 3)
- DSE (dermatan sulfate epimerase)
- IRF9 (interferon regulatory factor 9)
- OAS3 (2'-5'-oligoadenylate synthetase 3)
- SERPINB2 (serpin family B member 2)
- MYD88 (MYD88 innate immune signal transduction adaptor)
- IFITM1 (interferon induced transmembrane protein 1)
- CD14 (CD14 molecule)
- DBN1 (drebrin 1)
- PPL (periplakin)
- PRKCQ (protein kinase C theta)
- SLPI (secretory leukocyte peptidase inhibitor)
- VAT1 (vesicle amine transport 1)
- IFI44L (interferon induced protein 44 like)
- TACSTD2 (tumor associated calcium signal transducer 2)
- CLDN7 (claudin 7)
- S100A14 (S100 calcium binding protein A14)
- IFITM2 (interferon induced transmembrane protein 2)
- ATP2B4 (ATPase plasma membrane Ca2+ transporting 4)
- DNAJB2 (DnaJ heat shock protein family (Hsp40) member B2)
- MVP (major vault protein)
- IFITM3 (interferon induced transmembrane protein 3)
- CXCL10 (C-X-C motif chemokine ligand 10)
- SCNN1A (sodium channel epithelial 1 subunit alpha)
- SYNE2 (spectrin repeat containing nuclear envelope protein 2)
- NT5E (5'-nucleotidase ecto)
- S100A11 (S100 calcium binding protein A11)
- LAMC2 (laminin subunit gamma 2)
- OAS2 (2'-5'-oligoadenylate synthetase 2)
- CAPG (capping actin protein, gelsolin like)
- MT1F (metallothionein 1F)
- TNFSF10 (TNF superfamily member 10)
- MUC1 (mucin 1, cell surface associated)
- IL32 (interleukin 32)
- SELENBP1 (selenium binding protein 1)
- SOX4 (SRY-box transcription factor 4)
- SFN (stratifin)
- PTGES (prostaglandin E synthase)
- CD24 (CD24 molecule)
- DDX60 (DExD/H-box helicase 60)
- HSPA2 (heat shock protein family A (Hsp70) member 2)
- F13A1 (coagulation factor XIII A chain)
- OPTN (optineurin)
- CFB (complement factor B)
- RASGRP1 (RAS guanyl releasing protein 1)
- IL1A (interleukin 1 alpha)
- TNIP1 (TNFAIP3 interacting protein 1)
- IFIT3 (interferon induced protein with tetratricopeptide repeats 3)
- PRSS8 (serine protease 8)
- POLD4 (DNA polymerase delta 4, accessory subunit)
- IFI16 (interferon gamma inducible protein 16)
- ECM1 (extracellular matrix protein 1)
- RPS4Y1 (ribosomal protein S4 Y-linked 1)
- IFIT1 (interferon induced protein with tetratricopeptide repeats 1)
- MX1 (MX dynamin like GTPase 1)
- TFPI2 (tissue factor pathway inhibitor 2)
- ICAM1 (intercellular adhesion molecule 1)
- TMBIM1 (transmembrane BAX inhibitor motif containing 1)
- TP53I3 (tumor protein p53 inducible protein 3)
- SPINT1 (serine peptidase inhibitor, Kunitz type 1)
- IFI6 (interferon alpha inducible protein 6)
- SULF1 (sulfatase 1)
- HERC6 (HECT and RLD domain containing E3 ubiquitin protein ligase family member 6)
- CAPN1 (calpain 1)
- RGS2 (regulator of G protein signaling 2)
- XAF1 (XIAP associated factor 1)
- ALDH2 (aldehyde dehydrogenase 2 family member)
- PYCARD (PYD and CARD domain containing)
- S100A9 (S100 calcium binding protein A9)
- NDRG1 (N-myc downstream regulated 1)
- KDM5B (lysine demethylase 5B)
- SAMD9 (sterile alpha motif domain containing 9)
- RSAD2 (radical S-adenosyl methionine domain containing 2)
- S100A7 (S100 calcium binding protein A7)
- ADM (adrenomedullin)
- KRT6A (keratin 6A)
- CHST15 (carbohydrate sulfotransferase 15)
- FN1 (fibronectin 1)
- EPS8L2 (EPS8 signaling adaptor L2)
- S100A8 (S100 calcium binding protein A8)
- PMAIP1 (phorbol-12-myristate-13-acetate-induced protein 1)
- TSC22D3 (TSC22 domain family member 3)
- SCGB2A1 (secretoglobin family 2A member 1)
- FAXDC2 (fatty acid hydroxylase domain containing 2)
- PCK2 (phosphoenolpyruvate carboxykinase 2, mitochondrial)
- TIMP2 (TIMP metallopeptidase inhibitor 2)
- OASL (2'-5'-oligoadenylate synthetase like)
- TRIM22 (tripartite motif containing 22)
- PI3 (peptidase inhibitor 3)
- APOD (apolipoprotein D)
- MT1X (metallothionein 1X)

Down-regulated or lower (51):
- IGF2BP3 (insulin like growth factor 2 mRNA binding protein 3)
- SMCO4 (single-pass membrane protein with coiled-coil domains 4)
- SHCBP1 (SHC binding and spindle associated 1)
- KCTD12 (potassium channel tetramerization domain containing 12)
- CDC6 (cell division cycle 6)
- CKS1B (CDC28 protein kinase regulatory subunit 1B)
- NPY (neuropeptide Y)
- TMEM38B (transmembrane protein 38B)
- WWTR1 (WW domain containing transcription regulator 1)
- NETO2 (neuropilin and tolloid like 2)
- FKBP5 (FKBP prolyl isomerase 5)
- CDC25A (cell division cycle 25A)
- BRCA1 (BRCA1 DNA repair associated)
- AGPAT5 (1-acylglycerol-3-phosphate O-acyltransferase 5)
- SACS (sacsin molecular chaperone)
- PMP22 (peripheral myelin protein 22)
- BLMH (bleomycin hydrolase)
- FYN (FYN proto-oncogene, Src family tyrosine kinase)
- UBE2S (ubiquitin conjugating enzyme E2 S)
- PBK (PDZ binding kinase)
- MYBL2 (MYB proto-oncogene like 2)
- EXO1 (exonuclease 1)
- SKP2 (S-phase kinase associated protein 2)
- TMT1A (thiol methyltransferase 1A)
- GINS1 (GINS complex subunit 1)
- TRIP13 (thyroid hormone receptor interactor 13)
- NFIB (nuclear factor I B)
- H4C3 (H4 clustered histone 3)
- SPARC (secreted protein acidic and cysteine rich)
- NTRK2 (neurotrophic receptor tyrosine kinase 2)
- PARP2 (poly(ADP-ribose) polymerase 2)
- MCAM (melanoma cell adhesion molecule)
- PBX3 (PBX homeobox 3)
- MRPS16 (mitochondrial ribosomal protein S16)
- HACD3 (3-hydroxyacyl-CoA dehydratase 3)
- CDC45 (cell division cycle 45)
- HAT1 (histone acetyltransferase 1)
- SPRED2 (sprouty related EVH1 domain containing 2)
- FANCI (FA complementation group I)
- NCALD (neurocalcin delta)
- PSPH (phosphoserine phosphatase)
- TMEM97 (transmembrane protein 97)
- FABP7 (fatty acid binding protein 7)
- MCM4 (minichromosome maintenance complex component 4)
- PIP (prolactin induced protein)
- SRGN (serglycin)
- RXYLT1 (ribitol xylosyltransferase 1)
- RFC3 (replication factor C subunit 3)
- MGP (matrix Gla protein)
- HMGB2 (high mobility group box 2)
- CSE1L (chromosome segregation 1 like)
